# GSE179974 3 V 2 CARBOPLATIN MOUSE

Organism: Mus musculus
Source: Enrichr library RummaGEO DrugPerturbations 2025
Set type: genes differentially expressed after treatment with a drug or compound
Resource: https://rummageo.com/

Up-regulated or higher (760):
Pgam1, Rad17, Ahctf1, Msr1, Mak16, Cdh5, Nfkb1, Cyfip1, Psen1, Slc31a1, Slc35a2, Cxcl16, Ftsj3, Agfg1, Vma12, Slc39a14, Micall1, Map1b, Tnfaip8l3, Slc41a2, Cldnd1, Cdc42ep2, Srfbp1, Usp6nl, Foxk2,
Acot9, Ppme1, Ppig, Traf3, Lamc1, Ubp1, Orm1, Ndel1, Rbpms, Itga5, Stt3a, Tmem42, Kcnc3, Rmc1, Alkbh5, Mtpn, Ankrd50, Calm1, Ankrd37, Ube2f, Dst, Fos, Itgb2, Egln3, Gosr2,
Chchd4, Rabif, Dera, Fabp5, Ndfip2, Golt1b, Wdr1, Fam114a1, Rrs1, Adm, Bst1, Ywhae, Ppp1r12b, Slc25a37, Bcar1, Ube2n, Vamp4, Hcfc2, Morf4l2, Riok3, Zfp451, Cstb, Rrn3, Slc22a4, Psmd7,
Rhoa, Calu, Galk1, Ehd1, Cd302, Psma3, Nob1, Ctsc, Ino80c, Emilin2, Sema3c, Isy1, Cd38, Nol12, Mybbp1a, Szrd1, Smtnl2, Myc, Mphosph6, Adgrf1, Aldoc, Rad23b, Prdx1, Prdx5, Ccl5,
Plekhg1, Hck, Nol9, Slc25a5, Ptpn12, Pla2g7, Derl2, Mafg, Prrc2c, Saa4, Agtrap, Ptpre, Snx18, Slc15a3, F10, Higd1a, Cpd, Kdm6b, Uspl1, Mtf1, Brwd1, Alg11, Smg8, Ncf4, Tgm2,
Selenok, Olr1, C5ar1, Sod2, Cox7a2, Rapgef2, Birc2, Stk40, Tapt1, Ugcg, Tnfaip8, Dlst, Smad6, Leo1, Itpripl2, Ier3, Lcp2, Slc16a3, Aldoa, Hsp90ab1, Zbtb21, Ikbke, Cd53, Tpm3, Igfbp6,
Ubxn8, Abcc1, Vmp1, Phf23, Spry2, Cd274, Agpat4, Psmd11, Myo3b, Slc7a11, Gata2, Pde8a, P4ha1, Cd1d1, Cemip2, Antxr1, Ralb, Mrpl52, Gde1, Klk9, Sgms2, Fubp1, Timm17a, Utp4, Psma1,
Ext1, Rnf14, Adgb, Carmil1, Rcn2, Lpp, Gsr, Sgk1, Ccl2, Ptpn9, Map2k1, G3bp1, N4bp1, Csnk1a1, Eif4e, Slc11a1, Dync1li1, Mefv, Gnl2, Fabp7, Atp6v0a2, Gnb1, Mgarp, Inpp5a, Parl,
Cct6a, Adora2a, Ier3ip1, Aoah, Ltv1, Nfkbiz, Ly96, Clptm1l, Ap3s1, Kctd5, Vhl, Ldlr, Cwc25, Prkrip1, Arih2, Syk, Lrrfip1, Hmgcr, Dimt1, Glrx, Gbe1, Snx6, Abhd17c, Fmnl2, Rwdd4a,
Twf1, Vav3, Tma16, Ddx21, Slc40a1, Dhcr24, Cox17, Cacna1d, Vcan, Cct8, Txnrd1, Flrt2, Cd86, Creg2, Msn, Gtpbp4, Ift57, Basp1, Plpp3, Spsb4, Kpna4, Il2rg, Tnfrsf1b, P4hb, C1rl,
Pitpnb, Rapgef1, Tes, Pid1, Nfya, Rab20, Dnajc25, Tsr1, Dusp1, Arv1, Ugdh, Slamf6, Irak3, Sdc1, Mettl1, Appl2, Aire, Nfkbia, Socs3, Mif, Phospho1, Smim7, Gch1, Zbtb7a, Rab32,
Myo1c, Prelid2, Sertad2, Pcgf3, Yrdc, Sec22b, Eif2s1, LTO1, Pik3cb, Ebna1bp2, Ndufab1, Ptpn2, Igsf6, Clec4d, Gar1, Crybb1, Ptges, Atp11a, Mgat4a, Cdyl, Tgif1, Pgm1, Ap2b1, Cox5a, Me1,
Gcnt2, Slc35d1, Hcls1, Tdg, Malt1, Faf2, Dph6, Map3k6, Gys1, Senp5, Pafah1b1, Trib1, F7, Sh2b2, Ppan, Rrp8, Cinp, Cd164, Dcaf13, Parvb, Blzf1, Jmjd6, Ifngr2, Ppp2ca, Rer1,
Ywhag, Vapa, Mmadhc, Prelid3b, Srebf2, Dusp16, Eif4g1, Cnbp, Robo2, Snrnp35, Prokr1, Tmem63a, Kif1a, Boc, Pgk1, Dusp6, Tbc1d9, Polr1g, Gnl3, Lcn2, Etv6, Grhpr, Msantd3, Aebp1, Psmd6,
Creb5, Slc35b1, Bmpr1a, Slc7a8, Psma7, Mical2, Pfkfb3, Spidr, Lztfl1, Slc48a1, Etv1, Tmem128, Relb, Dock7, Hspa4, Hapstr1, Vdac1, Sdc4, Id2, ZNG1A, Maff, Lpcat2, Nlrp3, Smg7, Mmp14,
Tpi1, Fkbp1a, Tiparp, Tmed2, Acp2, Ubqln1, Ubtd2, Srxn1, E2f3, Ap3m1, Atp2a2, Vcpkmt, Nrp2, Hsp90aa1, Wdfy1, Adam8, Rbms1, Mthfd1l, Pno1, Sltm, Cdk7, Nploc4, Brpf1, Prkab1, Ubtf,
Hk2, Dusp4, Slc16a1, Zcchc4, Etf1, Piwil2, Plpp1, Ciart, Tlr2, Pitpnc1, Pdpn, Arl5c, Mthfd2l, Pmpca, Pfkl, Fam20c, Strap, P2ry2, Mix23, Filip1l, Cmklr1, Bcap31, Zmynd15, Me2, Nufip1,
Ero1a, Ell2, Ube2a, Acsl1, Ccdc137, Nfe2l1, Jag1, Wsb2, Clybl, Marchf10, Cflar, Chmp2a, Il23r, Stx11, Nup54, Ginm1, Pf4, Acvr1b, Ttc19, Rab11a, Spred2, Sar1b, Ggnbp2, Fas, Extl3,
Smurf1, Sar1a, Rmp64, Cln5, Usp16, Zfp503, Nol10, St3gal1, Gtf2f2, Hk1, Tank, Skil, Tmem132a, Tnfsf9, Llph, Atp6v1e1, Gapdh, Adgrg6, Eaf1, Acta2, Acsl4, Zbtb18, Ankrd66, Ywhab, Tgds,
Rap1b, Id3, Lmo4, Itgb8, Pcnx1, Psme3, Xpnpep1, Snrnp27, Rlf, Myh9, Cybb, Srsf6, Scarf1, Plcb1, Ets2, Srpra, Nab2, Tpm4, Lancl3, Slc31a2, Bcl10, Tnfaip3, Cdc42bpa, Chic2, Ptgir,
Jun, Crcp, Senp6, Dnajc1, Jdp2, Kctd12, Nfkb2, Ampd3, Zfand3, Mbd2, Rnf19b, Ano6, Rbm8a, Rasa2, Prpf38a, Bsg, Atp1a1, Dnajc21, Map6, Myo1b, Tmem165, Ifnar1, Msmo1, Orai2, Gpd2,
Dph5, Setd5, Ak4, Ggh, Timm8b, Arf1, Ppp1r3b, Tulp4, Pilra, Eif4ebp1, Anapc4, Rnf6, Ppp4r1, Arl8a, Zdhhc5, Celsr3, Cd44, Map4k4, Peak1, Dcbld2, Sh3bgrl2, Ywhaz, Pofut2, Rpl7l1, Nodal,
Cav1, Wtap, Lmtk2, Cdv3, Tnf, Klf7, Mtnr1b, Alas1, Nrg4, Ca13, Pla1a, Il1rn, Egln1, Slx4ip, Rpn1, Jak2, Pi4k2b, Xkr8, Tmem185b, Bag5, Gpat3, P4ha2, Rhob, Spryd7, Mfhas1,
Casz1, Pknox1, Uso1, Ptges3, Eloc, Pde4b, Larp1, Vasp, Cxcr5, Pkm, Kpnb1, Vamp3, Aifm2, Gpr84, Rilpl2, Acod1, Acbd3, Ust, Rabgef1, Mtrr, Plekhm3, Eprs1, Dclk1, Gclm, Nap1l4,
Stc2, Baz1a, U2af1, Sfr1, Sqstm1, Ubash3b, Metap1, Coq10b, Ttc39b, Gsap, Itga1, Mex3c, Polr3d, Icam1, Mpp7, Lrrc63, Psmd10, Chd7, Hdac1, Rabggtb, Cnot7, Dmwd, Rnd1, Rab6a, Nfkbie,
Elk3, Fpr2, Snrpd2, Ly75, Tollip, Sptlc2, Foxp4, Lyve1, App, Sec23ip, Diaph1, Pdk1, Nab1, Lrrfip2, Sec61g, Pitpna, Tarm1, Trim13, Slc39a4, Cripto, Marcksl1, Agpat5, Ube2j1, Hif1a, Vps4b,
Plpp5, Simc1, Esd, Rgs11, Emc6, Cd200, Fbxo22, Nus1, Atp5mk, Psma6, Sec61a1, Set, Id1, Smndc1, Mcl1, Nip7, Cfb, Rai14, Osgin2, Itgam, Slc7a2, Manf, Hbs1l, Gtf2h5, Slc2a1,
Runx3, Ifrd1, Fth1, Acvr1, Kmt5a, Ch25h, Plin2, Snu13, Ppp4r2, Lrrc59, Radx, Plagl2, Ncoa5, Ccr1, Pmp22, M6pr, Spire1, Eea1, Dcun1d3, Ubxn4, Tbk1, Ldha, Rbpj, Sqle, Pygl,
Abcc5, Gid4, Bcl2l2, Scamp1, Tra2b, Junb, Dcn, Pstpip2, Atxn7l3, Commd10, Fpr1, Ndufb1, Phyh, Utp18, Tnip1, Homer1, Irak2, Hdlbp, Cry1, Surf4, Pcid2, Plaur, Hspa9, Syt7, Ndufb9,
Cpne2, Bnip3, Hmox1, Sntb2, Ppp2r2a, Bhlhe40, Mdm2, Ttc13, Tmeff1, Polr1a, Fam162a, Micos10, Chst11, Ggta1, Pigq, Src, Samd1, Rbis, Eif4e2, Rnf149, Slc20a1, Mkks, Clec4e, Ctbp2, Hsd17b12,
Ostn, Plk3, Eif4a1, Ccdc71l, Atf1, Plek, Myd88, Gpr107, Eef1e1, Ube2z

Down-regulated or lower (685):
Dcps, Ltc4s, Bcl9l, Rad54l, Tef, Tspan2, Ulk1, Kif11, Mccc2, Heatr5a, Orai3, Mtmr3, Maged2, Lzts2, B3gnt6, Cbx7, Pygb, Map4k1, Cul7, Asap1, Cnbd2, Cracr2b, Atf7ip2, Hmx2, Lama3,
Anln, Kif15, Kif5c, Thap3, Slc24a5, Mamdc2, Dars2, Grap2, Hlcs, Pik3r4, Dgkd, Dhrs3, Plxnc1, Blnk, Pros1, Poc1b, Krabd3, Eif4ebp2, Ndnf, Gas6, Ago4, Katnip, Calcoco1, Myo1f, Nfix,
Zfp704, Dpagt1, Gnb5, Polr3gl, Stk26, Wbp1, Stk38, Arhgap18, Cip2a, Per3, Tspan8, Comt, Als2cl, Hadha, Kif20a, Inpp4a, Cd300a, Fbxw4, Cenpa, Kitl, St3gal2, Rasd2, Vsir, Ctxn1, KIAA0586,
Sgsh, L3mbtl3, Pdcd4, Ptpro, Emilin1, Cables1, Khnyn, H2az2, Mylip, Card11, Tfeb, Trerf1, Nqo2, Ankmy2, Pacs1, Nckipsd, Tceal1, Trim59, Bcs1l, Ncapd2, Proser3, St6gal1, Parp1, Racgap1, Ganc,
Cyb5r1, Nod1, Pcyox1l, Pgm5, Rbl2, Hexb, Magee1, Gyg1, Rdm1, Ttc7, Dlgap5, Rgs2, Nxpe4, Trpt1, Pcyt1b, P2ry14, Cenpq, Rab27a, Jup, Rubcn, Eeig1, Cdc25b, Zfp41, Ezh1, Bex3,
Tnfsf13, Acads, Birc5, Abcg1, Wdr76, Mki67, Cdc42ep3, Spata2l, Axl, Col4a6, Nr1d2, Trafd1, Pcdha6, Trim68, Rpl3, Ndc80, Afmid, Gigyf1, Tep1, Neurl2, Psrc1, Cenpo, Cep89, Ezh2, Pip4k2a,
Prkd2, Gtf2ird1, Ctc1, Adissp, Palm, Mtmr11, Dna2, Fhip1b, Mms22l, Exoc2, Arl11, Plk4, Ier5l, Plk1, Numa1, Fancg, Socs6, Pkib, Fam117a, Cenpe, Dclre1c, Rgs12, Il15, Smagp, Cep128,
2900026A02Rik, Styxl1, Cdan1, Spag5, Rps4x, Pik3cd, Macrod1, Hpse, Lztr1, Sgcb, Creg1, Nnt, Agbl5, Tgfbr2, Ppfia4, Crot, Gpr62, Sesn1, Ccn6, Itgb3, Ska2, Fmo5, Sord, Srgap2, Rwdd3,
Natd1, Ctsf, Anapc15, Tagap, Zfp219, P2rx7, Zbed3, Rnf167, Mib2, Zfand4, Mphosph9, Trim14, Thsd1, Nusap1, Cdc20, Arhgef6, Nid2, Arl6ip1, APOBEC3H, Ctdsp2, Mgst3, Pdk2, Arhgap17, Ift46, Abhd4,
Irag2, Btbd2, Gtf2i, Rnase4, Gpnmb, Galnt10, Prph, Diaph3, C5ar2, Cdin1, Zfp647, Ncapg, Fry, Ift122, D2hgdh, Laptm5, Snx33, Lrrc61, Pnpo, Adi1, Brca2, Rnf222, Plb1, Atp5if1, Uaca,
Themis2, Rasgrp3, Kdm2b, Bco2, Inka1, Madd, Ano7, Gna15, Tmem140, Rad51b, Ppp2r5d, Rxrb, KIAA0930, Abcg2, Slco2a1, Plxnb2, Hsd17b11, Coro2a, Psd3, KIF4A, Map2, Lifr, Cxcr3, Iqsec2, Irf2bp1,
Large1, Harbi1, Lrrc56, Gpr19, Nek2, Ube2c, Eef2, Cdc25c, Ccdc77, H3c13, Rpgrip1, Smarca2, Fah, Rere, Vmac, Prox2, SGO2, Ero1b, Pde1c, Tmem9, Tdp2, N4bp3, Spg11, Mxd4, Tsc22d1,
Cntrob, Brsk1, Cnksr3, Rad51c, Fgf13, Lrrc20, Fzd2, Zfp512, Fgf11, Vash2, Zmym3, Lpin1, Nlrp10, Nedd4l, Aldh2, Oxnad1, Atraid, Ttc5, Pdxk, Alms1, Parpbp, Pgcka1, Mppe1, Tmem271rt, Matk,
Dnajc9, Entrep1, Ranbp10, Csrp1, Wdr6, Pck2, Ulbp1, Asrgl1, Slc38a9, Lsp1, Man2b1, Sec14l1, Mfng, Gpr176, Tmem25, Ube2t, Ctns, Nipal3, Nuf2, Pou6f1, Mavs, Ank, Naprt, Abhd14b, Arap3,
Hebp2, Stmn1, Crb3, Ppp6r2, Cdkn3, Stard9, Dao, Rgs10, Cep131, Aldh9a1, Cep57l1, Ang, Neil2, Abcb1b, Traf3ip3, Tfdp2, Tbc1d8, Pink1, Slc35f5, Gstz1, Bahcc1, Kif22, Tctn3, Abhd12, Msh6,
Ap2a2, Ypel3, Ift172, Itgb5, Nat8l, Slc25a45, Acsf2, Pacs2, Akr1b1, Ints6l, Kif2c, Kif23, Rttn, Dscc1, Ddah2, Arhgef39, Tagln3, Ppp1r9b, Epb41, Pcnt, Aplf, Rcsd1, Knstrn, Hexa, Ggact,
Lrp5, Zbtb16, Cd300c, Rnasel, Syngr1, Tjp3, Pomt1, Nudt13, Il12rb2, Prune2, St3gal3, Cdkn1c, Cd28, Ddx11, Arsb, Tatdn3, Arhgap9, Mbd4, Cbfa2t3, Usf1, Rfwd3, Pald1, Chd3, Ccr2, Plxdc1,
Ucn, Tpbgl, Nlrx1, Pmm1, Cbx6, Slc36a2, Nme3, N4bp2l1, Arhgef40, Cfap68, Dync2li1, Cks2, Mok, XNDC1N, Pctp, Oxld1, Trmt2b, Aagab, Syne2, Sting1, Col4a5, Ptpn22, Phf7, Kifc2, Man1c1,
Scmh1, Ehd4, Apbb1ip, Atad2, Arl6ip5, Camk1, Eml3, Apbb1, Ttc21b, Tmem94, Kif24, H2az1, Rhoj, Ing4, Mdh1, Gabarapl1, Cilk1, Hmmr, Ypel2, Lrch4, Tspan32, Ramp1, Tpcn1, Cyb5rl, Lmo2,
E2f2, Pgap4, Daglb, Gpr160, Cacna1a, Cep164, Rogdi, Pask, Xpc, Scarb1, Lipa, Efcab11, Hdac11, Gpr137b, Pparg, Engase, Mknk1, Pfkm, Plekhh2, Cep85, Atg14, Bmp2, Igfbp4, Hsd17b8, Emc9,
Mtmr14, Gen1, Patz1, Map3k14, Chn2, Abtb1, Camk2b, Rgs18, Bphl, Cbx8, Fcrl2, Tmem144, Lrrc39, Sec31b, Crebrf, Dll4, Rin3, Ak3, Sfxn4, Mamld1, Pld4, Cln6, Septin6, Ercc5, Cxcr4,
Stx16, Sptbn1, Mettl17, Atl1, Ckap2l, Fam53b, Rnf166, Pla2g15, Plekhm1, Sfi1, Ptpra, Lyl1, Patl2, Gpd1l, Nsmce4a, Cyp27a1, Haus8, Atosa, Mlph, Dedd2, Qars1, Pak1, Tnfaip8l2, Dbp, Mybpc1,
Slc2a3, Tcp11l2, Rab11fip3, Cd5l, Mettl13, Galnt12, Rapsn, Pdzk1ip1, Stard8, Kcne3, Wdpcp, Cpe, Rab11fip5, Ercc6l, Rbfa, Susd3, Shcbp1, Poli, Chd1l, Zhx3, Ajm1, Tmco1, Slc25a13, C2cd5, Slc35b2,
Plscr4, Lpar5, Cpa3, Nemp2, Ptpn18, Zbtb8a, Msh2, Eif3f, Kif18a, Dennd2c, Ccnb2, Hmgn1, Nrg2, Gab3, Mmp11, Capn5, Phaf1, Ckap2, Myadml2, Irf1, Rnf144b, Mrtfa, Phka2, Cd5, Mtr,
Flt1, Slc45a4, Wdr62, Iffo1, Gpr155, Pnpla7, Inpp5k, Rab40b, Ip6k1, Cd300lg, Smyd3, Neurl1b, Asb10, Bin2, Cep55, Tnrc6b, Ttf2, Ttc38, Pcp4l1, Tnnt3, Mical1, Ehmt2, Elmo1, Suox, Wdr45,
Mdp1, Trem2, Srpk3, Arhgap45, Fbln5, Sirt3, Rabgap1l, Gnpda1, Rmnd1, Tal1, Bub1b, Grin2b, Cenpf, Nudt16, Palb2, Prkra, Rubcnl, Ablim1, Letmd1, Ephx1, Tmem71, Borcs6, Rasa3, Nagk, Gmpr,
Tbc1d31, Yipf7, Ankrd34b, Sorbs3, Paqr8, Sesn3, Gpr146, Fer1l5, Prrg4, Fgd2, Ccdc163, Cadm1, Tbx2, Aspm, Dusp22, Slc37a1, Eogt, Depdc1b, Scn3b, Ift140, Syne1, Armc2, Atg16l2, Fbxo8, Prps2,
Kif20b, Mpp1, Dcaf8, Depdc7, Oxa1l, Thnsl2, Tmem252, Cdk19, Man2a2, Kmt5c

Study: GSE179974
